Organism: Homo sapiens
Source: Enrichr library RummaGEO DrugPerturbations 2025
Set type: genes differentially expressed after treatment with a drug or compound
Resource: https://rummageo.com/

Up-regulated or higher (6):
- ATP6V0A1 (ATPase H+ transporting V0 subunit a1)
- CELA3B (chymotrypsin like elastase 3B)
- INSIG1 (insulin induced gene 1)
- NLGN2 (neuroligin 2)
- PRSS54 (serine protease 54)
- PTPN1 (protein tyrosine phosphatase non-receptor type 1)

Down-regulated or lower (13):
TRHDE, SLX4IP, CSTB, DEGS2, PRXL2C, GRIN3B, LILRA5, CXorf58, PDPN, TTLL2, CLEC4C, ZNF853, ACOT9

Gene set: GSE201409 1 V 0 COUMARIN HUMAN
Study: GSE201409
